Tolcapone_NCI-H23
Homo sapiens, Harmonizome dataset Tahoe Therapeutics Tahoe 100M Perturbation Atlas

Tolcapone perturbation in NCI-H23 cell line (Tahoe Therapeutics)

Set type: drug perturbation
Association: gene-drug perturbation associations by differential expression of gene following drug perturbation
Measurement: gene expression by RNA-seq

Increased expression (100):
- HERC4 (HECT and RLD domain containing E3 ubiquitin protein ligase 4)
- GRAMD1B (GRAM domain containing 1B)
- DOCK5 (dedicator of cytokinesis 5)
- SEMA3C (semaphorin 3C)
- NFAT5 (nuclear factor of activated T cells 5)
- KPNA4 (karyopherin subunit alpha 4)
- HIVEP2 (HIVEP zinc finger 2)
- INTS6 (integrator complex subunit 6)
- PDLIM5 (PDZ and LIM domain 5)
- ATP1B3 (ATPase Na+/K+ transporting subunit beta 3)
- PPP6R3 (protein phosphatase 6 regulatory subunit 3)
- RAB7A (RAB7A, member RAS oncogene family)
- ELL2 (elongation factor for RNA polymerase II 2)
- VCL (vinculin)
- SYNE2 (spectrin repeat containing nuclear envelope protein 2)
- ZFAND3 (zinc finger AN1-type containing 3)
- ZSWIM6 (zinc finger SWIM-type containing 6)
- PCBP2 (poly(rC) binding protein 2)
- CLIP1 (CAP-Gly domain containing linker protein 1)
- FBXO11 (F-box protein 11)
- LRPPRC (leucine rich pentatricopeptide repeat containing)
- NIPBL (NIPBL cohesin loading factor)
- SFPQ (splicing factor proline and glutamine rich)
- TRIP12 (thyroid hormone receptor interactor 12)
- EIF4G3 (eukaryotic translation initiation factor 4 gamma 3)
- EXOC6B (exocyst complex component 6B)
- MDGA2 (MAM domain containing glycosylphosphatidylinositol anchor 2)
- BRAF (B-Raf proto-oncogene, serine/threonine kinase)
- MCL1 (MCL1 apoptosis regulator, BCL2 family member)
- WNK1 (WNK lysine deficient protein kinase 1)
- WWOX (WW domain containing oxidoreductase)
- HOMER1 (homer scaffold protein 1)
- CDK17 (cyclin dependent kinase 17)
- ADIPOR2 (adiponectin receptor 2)
- IGF1R (insulin like growth factor 1 receptor)
- SND1 (staphylococcal nuclease and tudor domain containing 1)
- MCTP1 (multiple C2 and transmembrane domain containing 1)
- PRKCE (protein kinase C epsilon)
- JMJD1C (jumonji domain containing 1C)
- TEAD1 (TEA domain transcription factor 1)
- SPRED2 (sprouty related EVH1 domain containing 2)
- GSK3B (glycogen synthase kinase 3 beta)
- SETX (senataxin)
- THSD4 (thrombospondin type 1 domain containing 4)
- ANKRD17 (ankyrin repeat domain 17)
- CNOT4 (CCR4-NOT transcription complex subunit 4)
- EXT1 (exostosin glycosyltransferase 1)
- CALD1 (caldesmon 1)
- ATF6 (activating transcription factor 6)
- SETD5 (SET domain containing 5)
- SPAG9 (sperm associated antigen 9)
- RICTOR (RPTOR independent companion of MTOR complex 2)
- YAP1 (Yes1 associated transcriptional regulator)
- DST (dystonin)
- PTPN12 (protein tyrosine phosphatase non-receptor type 12)
- NLGN1 (neuroligin 1)
- DSCAM (DS cell adhesion molecule)
- NCAPG2 (non-SMC condensin II complex subunit G2)
- SLC38A2 (solute carrier family 38 member 2)
- TFPI (tissue factor pathway inhibitor)
- CUL3 (cullin 3)
- GBE1 (1,4-alpha-glucan branching enzyme 1)
- ZFC3H1 (zinc finger C3H1-type containing)
- ITGB1 (integrin subunit beta 1)
- PHLDB2 (pleckstrin homology like domain family B member 2)
- AKT3 (AKT serine/threonine kinase 3)
- TXNRD1 (thioredoxin reductase 1)
- HDAC9 (histone deacetylase 9)
- ATP2B1 (ATPase plasma membrane Ca2+ transporting 1)
- SLC4A7 (solute carrier family 4 member 7)
- ETNK1 (ethanolamine kinase 1)
- WDR43 (WD repeat domain 43)
- NF1 (neurofibromin 1)
- MARCHF4 (membrane associated ring-CH-type finger 4)
- EXOC4 (exocyst complex component 4)
- N4BP2L2 (NEDD4 binding protein 2 like 2)
- NBAS (NBAS subunit of NRZ tethering complex)
- VMP1 (vacuole membrane protein 1)
- VTI1A (vesicle transport through interaction with t-SNAREs 1A)
- VPS13B (vacuolar protein sorting 13 homolog B)
- MED13 (mediator complex subunit 13)
- RRM2 (ribonucleotide reductase regulatory subunit M2)
- SNAP25 (synaptosome associated protein 25)
- PUM2 (pumilio RNA binding family member 2)
- CPNE1 (copine 1)
- RALY (RALY heterogeneous nuclear ribonucleoprotein)
- TRA2A (transformer 2 alpha homolog)
- UBR4 (ubiquitin protein ligase E3 component n-recognin 4)
- MMP12 (matrix metallopeptidase 12)
- GNB1 (G protein subunit beta 1)
- ERC1 (ELKS/RAB6-interacting/CAST family member 1)
- RAPGEF6 (Rap guanine nucleotide exchange factor 6)
- HSP90AB1 (heat shock protein 90 alpha family class B member 1)
- TIPARP (TCDD inducible poly(ADP-ribose) polymerase)
- RBM39 (RNA binding motif protein 39)
- CAPRIN2 (caprin family member 2)
- TBK1 (TANK binding kinase 1)
- SVIL (supervillin)
- RCOR1 (REST corepressor 1)
- FLNA (filamin A)

Decreased expression (100):
- AKAP12 (A-kinase anchoring protein 12)
- GAPDH (glyceraldehyde-3-phosphate dehydrogenase)
- HSPA5 (heat shock protein family A (Hsp70) member 5)
- VIM (vimentin)
- PTMA (prothymosin alpha)
- TMSB10 (thymosin beta 10)
- RPL37 (ribosomal protein L37)
- PABPC1 (poly(A) binding protein cytoplasmic 1)
- SLC2A3 (solute carrier family 2 member 3)
- HSP90B1 (heat shock protein 90 beta family member 1)
- ERO1A (endoplasmic reticulum oxidoreductase 1 alpha)
- RPS3 (ribosomal protein S3)
- KTN1 (kinectin 1)
- RPS27 (ribosomal protein S27)
- MT2A (metallothionein 2A)
- RPS8 (ribosomal protein S8)
- RPL26 (ribosomal protein L26)
- AHNAK (AHNAK nucleoprotein)
- RPL37A (ribosomal protein L37a)
- RPS12 (ribosomal protein S12)
- ACTG1 (actin gamma 1)
- ERRFI1 (ERBB receptor feedback inhibitor 1)
- CANX (calnexin)
- RPLP1 (ribosomal protein lateral stalk subunit P1)
- TPI1 (triosephosphate isomerase 1)
- SBF2 (SET binding factor 2)
- RPL12 (ribosomal protein L12)
- RPL19 (ribosomal protein L19)
- RPS6 (ribosomal protein S6)
- RSF1 (remodeling and spacing factor 1)
- RACK1 (receptor for activated C kinase 1)
- RPL31 (ribosomal protein L31)
- TPT1 (tumor protein, translationally-controlled 1)
- RPS29 (ribosomal protein S29)
- MTHFD1L (methylenetetrahydrofolate dehydrogenase (NADP+ dependent) 1 like)
- RPL35A (ribosomal protein L35a)
- MYL12A (myosin light chain 12A)
- EGR1 (early growth response 1)
- RPS19 (ribosomal protein S19)
- ENO1 (enolase 1)
- PGK1 (phosphoglycerate kinase 1)
- RPL36 (ribosomal protein L36)
- FTL (ferritin light chain)
- NAP1L1 (nucleosome assembly protein 1 like 1)
- RSL1D1 (ribosomal L1 domain containing 1)
- KMT2A (lysine methyltransferase 2A)
- HLA-B (major histocompatibility complex, class I, B)
- SMARCC1 (SWI/SNF related BAF chromatin remodeling complex subunit C1)
- EIF1 (eukaryotic translation initiation factor 1)
- ZMYND8 (zinc finger MYND-type containing 8)
- RPS24 (ribosomal protein S24)
- TFPI2 (tissue factor pathway inhibitor 2)
- WSB1 (WD repeat and SOCS box containing 1)
- KRT18 (keratin 18)
- RPS27A (ribosomal protein S27a)
- RPL34 (ribosomal protein L34)
- RPLP2 (ribosomal protein lateral stalk subunit P2)
- EEF1G (eukaryotic translation elongation factor 1 gamma)
- ASAP1 (ArfGAP with SH3 domain, ankyrin repeat and PH domain 1)
- NACA (nascent polypeptide associated complex subunit alpha)
- STAT1 (signal transducer and activator of transcription 1)
- RPL5 (ribosomal protein L5)
- RPL23 (ribosomal protein L23)
- SET (SET nuclear proto-oncogene)
- LOC102724023 (glutamine amidotransferase class 1 domain containing 3B)
- CALR (calreticulin)
- SF3B1 (splicing factor 3b subunit 1)
- SLC25A37 (solute carrier family 25 member 37)
- CAVIN1 (caveolae associated protein 1)
- TMEM165 (transmembrane protein 165)
- NAMPT (nicotinamide phosphoribosyltransferase)
- ENOSF1 (enolase superfamily member 1)
- IFI6 (interferon alpha inducible protein 6)
- PDIA3 (protein disulfide isomerase family A member 3)
- HLA-E (major histocompatibility complex, class I, E)
- LMAN1 (lectin, mannose binding 1)
- ITPR2 (inositol 1,4,5-trisphosphate receptor type 2)
- TANC2 (tetratricopeptide repeat, ankyrin repeat and coiled-coil containing 2)
- PRKRIP1 (PRKR interacting protein 1)
- STAT3 (signal transducer and activator of transcription 3)
- PITPNC1 (phosphatidylinositol transfer protein cytoplasmic 1)
- RPS21 (ribosomal protein S21)
- IER3 (immediate early response 3)
- H1-0 (H1.0 linker histone)
- SCAF11 (SR-related CTD associated factor 11)
- RPL17-C18orf32 (RPL17-C18orf32 readthrough)
- RPS25 (ribosomal protein S25)
- RPL35 (ribosomal protein L35)
- RPL38 (ribosomal protein L38)
- MAP4 (microtubule associated protein 4)
- S100A10 (S100 calcium binding protein A10)
- EPRS1 (glutamyl-prolyl-tRNA synthetase 1)
- GNL2 (G protein nucleolar 2)
- BRWD3 (bromodomain and WD repeat domain containing 3)
- LOC112694756 (uncharaterized LOC112694756)
- RPL8 (ribosomal protein L8)
- YBX1 (Y-box binding protein 1)
- RPS14 (ribosomal protein S14)
- KDM3A (lysine demethylase 3A)
- EML4 (EMAP like 4)
